insulin-like growth factor I (IGF-I)_human_MCF-7 cells_GSE26834_ligand:136
Homo sapiens, Enrichr library Ligand Perturbations from GEO

Study: GSE26834
Set type: genes differentially expressed after treatment with a ligand
Resource: http://www.ncbi.nlm.nih.gov/geo/

Up-regulated or higher (263):
ABCE1, ACACA, ACAT2, ACTBP9, ACTG2, ADAP1, ADAP2, AEN, AK4, ALDH1B1, AMD1, ANTKMT, ARPC5L, ASNS, AUNIP, B4GALT2, BAG2, BEGAIN, BOLA2, BOP1, BYSL, C11orf24, C11ORF48, CAPN15, CBS,
CCDC86, CCND3, CCNE1, CCNE2, CDC25A, CDC6, CEBPG, CHAC1, CHORDC1, CHUK, CLDN1, CLDN7, CORO1A, CORO1C, CSRP1, CTNNAL1, CTPS1, CYCS, DBN1, DBNDD1, DDX21, DEF8, DENND1A, DESI1, DHCR7,
DLEU2, DNAJA1, DND1, DONSON, DPH2, DTL, DUSP5, DUSP6, EBP, EFHD2, EGR1, EGR3, EIF2B3, ELOVL6, ELSPBP1, ENDOG, ENO2, ENTR1, ERVMER34-1, ETNK2, FABP5, FADS1, FADS3, FAM169A, FAM171A1,
FEN1, FERRY3, FHL2, FJX1, FKBP5, FLNA, FSCN1, GAL, GALE, GARS1, GDF1, GFOD1, GINS2, GINS3, GLB1L2, GNAZ, HEATR3, HELLS, HGH1, HMGCS1, HOMER2, HOMER3, HSPA14, HSPA1A, HSPH1,
IDI1, IFRD1, IFRD2, IGF2BP2, INAVA, INSIG1, IPO4, IRF3, JAG2, JMJD6, KDELR3, KIAA0930, KLC2, KREMEN2, LAD1, LGALSL, LIF, LOC100506935, LOXL1, LPIN1, LRP8, LRRC59, LYPD1, MAGOHB, MALL,
MAP6D1, MAP7D1, MARS1, MCM10, MCM6, MED22, METTL1, MFSD12, MGLL, MICALL1, MIR22HG, MRPL12, MRTO4, MSMO1, MSTO1, MSX1, MTCL1, MVD, MVK, MYBBP1A, NAA15, NCS1, NDUFAF4, NETO2, NIP7,
NOC3L, NOL6, NOLC1, NSMF, NXN, NXT1, ORC1, ORC6, P2RY2, P4HA2, PAK1IP1, PAQR4, PCBP4, PCOLCE2, PCYT2, PDCD11, PDE9A, PDSS1, PEA15, PFKP, PGAP6, PGBD5, PGP, PHLDA2, PLAC1,
PLEKHO1, PMM2, PNP, POLE2, POLQ, POLR3G, POP1, PPAN, PPIF, PPM1E, PPP1R14B, PPRC1, PRR5, PRR7, PSEN2, PSPH, PTP4A3, PUM3, PUS1, PUS7, PWP2, PYCR1, PYCR3, RAB32, RARRES2,
RPP25, RPP40, RRP15, RRP7A, RRP9, S100A2, SCD, SDC3, SDF2L1, SFN, SH2B2, SHCBP1, SLC25A10, SLC25A32, SLC29A1, SLC29A2, SLC2A6, SLC39A14, SLC39A4, SLC52A2, SLC5A6, SLC7A11, SLC7A5, SLCO4A1, SMCO4,
SNHG17, SPHK1, SQLE, SRM, SRSF2, STEAP3, STUB1, SUSD4, TCERG1, TELO2, TIPIN, TLCD3A, TNFRSF12A, TNFRSF21, TNIK, TOMM40, TOR3A, TRAF3, TRIB3, TSEN2, TUBB2A, TUBB3, TUBB6, TUBG1, UBL4A,
UCK2, UPP1, URB2, VEGFA, WARS1, WDR4, WDR43, WDR76, WDR77, XRCC3, YARS1, ZNF593, ZYX

Down-regulated or lower (337):
ACP3, ACSS3, ADD3, AGO4, AGTR1, AKR1C3, ALDH6A1, ANG, ANK3, ANKRA2, ANKRD10, APOLD1, APPL2, ARB2A, ARFGEF1, ARHGEF6, ARID5B, ARMCX1, ASPM, ATG14, ATG2B, ATP2B4, ATP7A, ATP8A1, ATP8A2,
ATRNL1, AUH, B3GALT4, BAMBI, BBOF1, BBS10, BCL6, BDH2, BET1, BHLHE41, BIK, BLNK, BMP4, BRAF, BTG1, BTG2, C11orf71, C14orf93, C8orf44, CA8, CALCOCO1, CALHM2, CARF, CCDC170, CCDC186,
CCDC28A, CCNG2, CD55, CDC25C, CDH18, CDK19, CDON, CENPC, CEP70, CHMP1B, CIRBP, CIRSR, CITED2, CLMN, CNTRL, COQ8A, CRADD, CRBN, CRIPT, CRISPLD2, CUL4B, CXCR4, CXXC4, CYBRD1, CYP2J2,
CYP4B1, DDB2, DEPDC1, DEPTOR, DET1, DHX40, DIRAS2, DNAL4, DSCAM, DYNC2LI1, DZIP3, EAPP, EFNA1, EIF2S3, ELF5, ELOVL2, ELP4, ENPEP, EPB41L4A-AS2, EPHX2, ERBB4, ERCC5, ERMAP, EXOC1, FAXDC2,
FBXO3, FHIT, FMO4, FMO5, FOS, FOXN3, FOXO3, FOXO3B, FRAT1, GABARAPL1, GABARAPL3, GABPA, GABPB1-IT1, GALC, GARRE1, GCC2, GLUL, GNA14, GNS, GOLPH3L, GPER1, GRAMD1C, GRB14, GSAP, H2AC11,
H2AC13, H2AC17, H2AC25, H2AC6, H2AC7, H2AC8, H2BC10, H2BC21, H2BC4, H2BC5, H2BC7, H2BC8, H3C10, H3C2, H3C6, H4C4, HBP1, HCAR3, HDAC5, HECA, HEY2, HMMR, HOXA5, HP1BP3, HSD17B11,
HTR2C, IFT74, IGSF3, ING4, IRS2, ITPR1, JHY, KANSL1L, KAT5, KCNJ13, KCNJ8, KCNN2, KDM3A, KHNYN, KIF13B, KIF18A, KIF20A, KIFAP3, KIZ, KLHDC2, KLHL24, KMO, LETMD1, LIMA1, LINC00339,
LOC100510224, LRIG1, LY6G5C, MANBA, MAP3K1, MAPK8, MARCHF8, MARF1, MB, MED23, MET, MIA3, MINDY1, MKRN1, MKS1, MME, MSMB, MTUS1, MXI1, MYB, N4BP2L1, NBR1, NCAPD2, NDRG1, NEDD9,
NEK11, NELL2, NPY5R, NR1D2, NR3C1, NUDT6, NUMA1, OFD1, OSER1, OSR2, PAIP2B, PALMD, PAN2, PARP4, PARP8, PBX1, PBXIP1, PCMTD2, PDCD4, PDZD2, PEX11A, PGBD3, PGR, PIGP, PIGV,
PIK3CA, PIK3IP1, PLPP3, PLSCR4, PMP22, PNRC1, POF1B, POLI, POT1, PPOX, PRR15L, PRSS16, PSD3, PTGER4, R3HDM2, RAD51B, RASA3, RASA4CP, RB1CC1, RBL2, RCBTB2, REPS2, RETREG1, RETREG3, RFX5,
RHOB, RHOBTB1, RHOH, RIGI, RIN2, RLN2, RNASE4, RNF170, RPS6KA5, RWDD2A, SASH1, SATB1, SELENOP, SERINC1, SERINC3, SERPINI1, SGCG, SIDT1, SLC1A2, SLC24A3, SLC2A10, SLC35A5, SLC35E2B, SLC7A2, SMPDL3A,
SNAP23, SNCAIP, SOCS2, SORL1, SOX3, SPATA7, SPG11, ST6GALNAC5, ST8SIA4, STARD13, STK16, STON1, SULF1, SUSD6, SYF2, SYT1, TBC1D15, TBC1D9, TBL1XR1, TBX3, TESK2, TGIF1, THBS3, THRAP3, TMEM187,
TMEM45A, TMT1A, TNRC6B, TOP2A, TPK1, TRANK1, TRIM23, TRIM45, TRIM52, TRMT1L, TSPAN12, TTC33, TXNIP, TYRP1, UBE2H, UBE4B, UPK1A, UTRN, VAV3, WDR19, WDR48, XYLT1, YPEL1, YPEL5, ZBED8,
ZBTB22, ZFX, ZFY, ZFYVE26, ZNF165, ZNF280D, ZNF33B, ZNF345, ZNF350, ZNF606, ZNF750, ZNF75D
